# A549 DASATINIB 10UM 24H

Organism: Homo sapiens
Source: Enrichr library Sciplex Drug Perturbation Signatures 2025
Set type: genes differentially expressed after treatment with a drug or compound
Resource: https://jaspar.elixir.no/

Up-regulated or higher (500):
AARS1, ABHD12, ABHD2, ABHD3, ACACA, ACO2, ACSL4, ACSS2, ACTN4, ACTR10, ACYP2, ADD1, AFF4, AFTPH, AGFG1, AGR2, AK3, AKAP10, AKAP12, AKAP13, ALDH3A2, ALPK1, ANKHD1-EIF4EBP3, ANKIB1, ANKRD11,
ANP32B, APPL2, ARB2A, AREG, ARHGAP1, ARHGAP21, ARHGAP35, ARHGAP42, ARHGDIA, ATP13A1, ATP2B1, ATP5F1B, ATP8B1, ATRN, ATXN1, ATXN7L1, AVEN, BABAM2, BAG2, BARD1, BASP1, BCAS1, BCAT1, BFAR, BRD4,
CA12, CACNA1D, CACNB2, CALD1, CALR, CAMK1D, CAPZB, CARS1, CATSPERB, CAVIN1, CCT3, CENPK, CES2, CFLAR, CHCHD10, CHKA, CLIC1, CLINT1, CLIP1, CLTC, CLU, CLYBL, CNTLN, CNTN1, COA1,
COL4A3, COL4A4, COL4A5, COMMD1, COPA, COPB2, COPS4, COQ9, COX4I1, COX5B, COX7A2L, CRIM1, CTBP2, CTDSPL, CTSD, CTSL, CTSS, CUTA, CUX1, CXXC1, CYB5B, CYP4F3, DAND5, DCAF12, DCAKD,
DDX54, DENND1A, DENND5B, DENR, DHCR24, DHCR7, DHRS7B, DHX40, DIP2C, DLGAP4, DNAAF9, DNAJC1, DNAJC13, DNHD1, DNM1, DNMBP, DUSP16, ECPAS, EEA1, EEF1A1, EEF2, EFCAB14, EIF3A, EIF3H, ELOVL6,
ENOSF1, ENSA, EPB41, EPM2AIP1, EREG, ESYT2, ETFA, ETFB, EVC, EXOC4, FADS2, FAR1, FASTKD1, FBXL20, FBXO11, FDFT1, FDPS, FHIT, FKBP15, FLCN, FLVCR1, FMNL2, FNDC3A, FOXK1, FOXO3,
FTL, GABRB3, GAPDH, GART, GCLC, GDF15, GIGYF2, GLB1, GLG1, GLIS3, GLYR1, GMDS, GNPDA1, GOLGB1, GON4L, GPCPD1, GPR39, GPX2, GRB2, GREB1, GSTP1, GULP1, HDLBP, HECTD1, HMGCL,
HMGCR, HMGCS1, HNRNPC, HS1BP3, HSD17B14, HSPA4, IARS1, IGF1R, IGFBP3, IKBKB, IMMP2L, INTS10, IP6K2, ITM2B, ITSN1, KAT6B, KCMF1, KCNK6, KDM3B, KIAA0319, KIF5B, KLHDC10, KRI1, KRT19, KRT7,
KYNU, LAMTOR4, LANCL1, LARGE1, LDLR, LGR4, LIMD1, LIMK1, LPIN1, LRMDA, MAGED1, MANBA, MAP2K6, MAP3K13, MAP7, MARK2, MAVS, MBNL1, MCM3, MCPH1, MED13L, METTL8, MGA, MGRN1, MGST3,
MIDN, MKNK2, MLPH, MLXIP, MROH1, MRPL13, MRPL19, MSANTD2, MUC5AC, MUSK, MYADM, MYO10, MYO1B, MYO1E, MYO5C, MYO9A, NAA40, NAP1L1, NBEA, NBPF12, NCKAP5, NCOA2, NEB, NEDD4L, NEK9,
NETO2, NFAT5, NONO, NOP53, NOTCH3, NPAS2, NQO1, NR2C2, NR2F2, NRDC, NRG1, NRG4, NRP1, NUCB1, NUDT21, NUMB, NUP214, OAT, OPHN1, OSBPL1A, PABPC1, PARD6B, PARK7, PBX1, PCBD2,
PCCA, PCMTD1, PCNX2, PCSK6, PDE10A, PDE4D, PDE7B, PDE8A, PDHX, PEBP1, PERP, PFDN1, PGRMC2, PHGDH, PHYKPL, PIGN, PIK3C2A, PIK3R4, PILRA, PIR, PNISR, PNKP, POFUT1, POMGNT1, PPARD,
PPIP5K2, PPM1H, PPP1R12A, PPP1R13B, PPP1R15B, PPP3CB, PRDX5, PRKAG2, PRKAR1B, PRKCA, PRKCI, PROSER3, PRSS3, PSAT1, PSD3, PSMC4, PTP4A2, PTPN21, PTPRJ, PTPRM, PUS1, PYGB, QRSL1, RAB10, RAB11FIP1,
RAB3D, RAB6A, RABEP1, RABL3, RACK1, RAD51B, RAD52, RARRES1, RASEF, RB1CC1, RBFOX3, RBM47, RHOBTB1, RNASE3, RNASEH1, RNF115, RNF168, RNF19A, RPL12, RPL13A, RPL14, RPL15, RPL18, RPL23A, RPL28,
RPL31, RPL32, RPL35A, RPL37, RPL39, RPL7A, RPL8, RPL9, RPLP0, RPLP1, RPS11, RPS12, RPS16, RPS17, RPS18, RPS2, RPS20, RPS23, RPS24, RPS27A, RPS29, RPS3, RPS4X, RPS4Y1, RPS5,
RPS6KC1, RPS8, RPS9, RPSA, RRBP1, RSF1, RUNDC1, SBNO1, SCARA5, SCARB2, SCD, SCN8A, SEC11A, SEC63, SEMA3E, SERPINA2, SFSWAP, SH2D4A, SH3BP5, SKIC3, SLC16A1, SLC1A5, SLC22A23, SLC30A9, SLC38A1,
SLC39A11, SLC67A1, SLC7A1, SLC7A11, SMG1, SMOC1, SNX13, SNX24, SNX6, SP3, SPAG1, SPAG9, SPATS2L, SPPL3, SPTBN4, SPTLC2, SQLE, SQSTM1, SRGAP2C, SRP72, SRRM2, SRSF11, ST3GAL5, STAT6, STRBP,
STX16, STX8, SYT17, SYTL2, TACC2, TAF1, TAF4, TAMM41, TBC1D15, TBC1D31, TCF20, TES, TESC, TFDP2, TFF1, THSD4, TIAM2, TJP3, TKT, TM4SF20, TMEM117, TMEM120B, TMEM131, TMEM192, TMSB10,
TMT1B, TNRC18, TPT1, TRAPPC9, TRIM24, TRIM37, TSEN2, TSKU, TSLIG1, TSNAX, TTC3, TTC39C, UBE2R2, UBL3, UBL4A, UBTF, UEVLD, UQCRC1, UQCRC2, URGCP, USP11, USP32, USP4, UTP20, UTY,
VGLL4, VIM, VPS35, VRK2, WASF2, WIPI2, WNT7B, XIAP, XPO5, XPOT, XRRA1, YBX3, YTHDC1, YWHAB, YY1AP1, ZBTB4, ZCCHC17, ZFAND6, ZFHX3, ZKSCAN1, ZNF106, ZNF280D, ZNF33A, ZRANB3, ZXDC

Down-regulated or lower (500):
ABCC1 ABCC2 ABCC3 ABCC4 ABL2 ABLIM1 ABTB2 ABTB3 ACSL3 ACTR3 ADAM17 ADGRV1 AHNAK2 AKR1B10 AKR1C3 AKT3 ALCAM ALDH1A1 ALDH3A1 ALKBH5 ANK3 ANKRD17 ANKRD44 ANO10 ANXA2
ANXA4 AP1S3 AP2B1 APBB2 APP AQR ARF4 ARHGAP18 ARHGAP26 ARHGAP5 ARHGEF28 ARHGEF3 ARID1A ARID2 ARIH1 ARMH3 ASH1L ASXL2 ATAD2 ATAD2B ATP1B1 ATP2A2 ATRAID ATXN10 AXL
BAIAP2L1 BAZ1A BBX BCAP31 BCAR3 BCL2L1 BHLHE40 BICC1 BICD1 BIRC6 BMPR1B BMS1 BRCA1 C2CD5 CAMKMT CBX1 CBX5 CCNT2 CCNY CD109 CD151 CDC42BPB CDK6 CDKAL1 CEACAM6
CEMIP2 CENPB CENPF CEP112 CEP170 CFH CHD1 CLIP2 CMSS1 CNKSR2 CNNM1 CNTNAP3B COL5A2 COPS3 CPNE4 CPNE8 CPSF7 CPT1A CRK CRTAP CRY1 CSGALNACT1 CTCF CTDSPL2 CTNNA1
CTSB CUL1 CYP24A1 CYRIB CYSTM1 DCLRE1C DEK DHDDS DHX34 DIAPH2 DIP2B DKK1 DNAJA1 DNAJC11 DNAJC5 DOCK1 DOCK4 DOCK5 DSCAM DST DUSP4 EAPP ECT2 EFNA5 EHBP1
EIF4B ELF2 EML4 ENO1 EPAS1 EPB41L1 EPC2 EPHX1 EPN2 EPS8 ERC2 ETF1 ETNK1 EXOC6B EYA4 FAM13B FAM193A FAM222B FANCI FAT1 FBL FCHSD2 FGA FGB FGD6
FGFR1 FLNB FN1 FNDC3B FRAS1 GALNT10 GALNT15 GATAD2B GBE1 GCNT2 GEN1 GGNBP2 GLI2 GLS2 GNE GOLGA4 GPC6 GPD2 GPRC5A GRAMD1A GRAMD1B GSR GTF2IRD1 GXYLT1 HACD2
HACD3 HECTD4 HERC1 HIF1A HIP1 HIPK2 HNRNPL HOOK3 HP1BP3 HSP90AA1 HSP90B1 HSPA8 HSPG2 ICE2 IDE IER3 IGFBP4 IGSF11 IL18 IL6ST IMMT IPO9 IQCJ-SCHIP1 IQGAP1 IQGAP2
IREB2 ITGA3 ITGAV ITGB4 ITPRIPL2 KANK1 KANSL1 KCNT2 KDM2A KIAA1958 KIF13A KIF13B KIF3C KLF3 KPNA4 KRT18 KRT8 KTN1 LAMA5 LAMC1 LATS1 LDHA LGALS12 LIMCH1 LIMS1
LPCAT3 LPGAT1 LPP LRIF1 LRP1B LSM12 LTBP1 MACROD2 MALT1 MAML3 MAP3K2 MAP3K20 MARCHF7 MCU MED13 MEF2A METTL16 MGLL MIER1 MIPOL1 MKI67 MKLN1 MORF4L1 MPRIP MRTFA
MSH2 MTCL1 MTHFD1L MTUS1 MYO19 MYOF MYRF NAV3 NBEAL1 NCOA1 NCOA3 NCOA7 NDUFAF6 NEBL NECTIN2 NF1 NFATC2IP NFIA NHSL1 NINL NIPBL NOP58 NOSTRIN NPEPPS NPLOC4
NR3C1 NR6A1 NRAS NRCAM NSD1 NSD3 NUP160 OCIAD1 OGA ORAI2 P3H2 P4HB PACS2 PAFAH1B1 PAN3 PAPOLA PAPSS2 PAQR5 PARD3 PATJ PCDH9 PDE7A PDLIM5 PDS5A PDXK
PEAK1 PFKFB3 PHF20 PITPNA PITRM1 PKM PKP4 PLA2G4A PLAUR PLCB1 PLCB4 PLCE1 PLD5 PLEC PLEKHA5 PLEKHH2 PLOD2 PMEPA1 POLK POLR2A POU2F1 PPARG PPCDC PPFIBP1 PPIB
PPP1R21 PPP2R1A PPP2R3C PPP3CA PRC1 PRDX1 PRICKLE2 PRKCE PRKD3 PRKDC PRPF40A PRRC2C PRSS23 PSEN1 PTBP3 PTGES3 PTGR1 PTK2 PTMS PTPN12 PTPRF PTPRK PUM3 PYGL QRICH1
RAB28 RAB5A RABGAP1 RALGAPA1 RANBP17 RAP1B RASAL2 RBL1 RBM14-RBM4 RBM15 RBM39 RBM6 RBPMS RC3H1 RCOR1 RCOR3 RDX REEP3 RERE RHPN2 RILPL1 RIOK3 RMND5A RNASE12 RNF145
RNF216 RNF38 ROBO1 RPN1 RPN2 RPS19 RPS6KB1 RSL1D1 RSPO3 RTTN SARAF SATB2 SEMA3A SEMA3C SENP6 SERINC5 SERPINE1 SETD5 SF3B1 SGMS1 SHANK2 SIPA1L3 SKIL SLC12A2 SLC25A2
SLC35B4 SLC35F3 SLC38A2 SLC3A2 SLC41A2 SLC4A2 SLC4A7 SLTM SMAD3 SMARCC1 SMG6 SMURF2 SNRNP200 SOCS5 SPIRE1 SPPL2A SPTAN1 SPTBN1 SRGAP1 SRPK1 ST3GAL1 STK32B STK38 STRN3 STT3B
SUPT16H SUPT5H SUZ12 SYT1 TAOK1 TAOK3 TBC1D8 TCERG1 TCF12 TFPI2 TGFBR2 TGIF1 THRB THSD7A TLK1 TM9SF3 TMBIM6 TMEM135 TMEM245 TMEM65 TMSB4X TMTC2 TNFRSF10B TNFRSF1A TNPO1
TNS3 TNS4 TOGARAM1 TOP3A TP63 TPM4 TRA2A TRAM1 TRIO TRPM7 TSPAN14 TTC7A TUBA1B TUBB TXN2 TXNRD1 UBA2 UBASH3B UBE2K UBE3A UBE3C UBE4B UBQLN1 UGDH UPF3B
USP3 USP33 VCAN VKORC1L1 VMP1 VPS54 WNK1 WRN WWOX WWP1 WWTR1 XPO1 XPR1 XRCC5 YWHAE YWHAG YWHAZ ZBTB20 ZBTB35 ZCCHC7 ZMAT4 ZNF251 ZNF346 ZNF609 ZNF618
